Organism: Rattus norvegicus
Source: Enrichr library Drug Perturbations from GEO
Set type: genes differentially expressed after treatment with a drug or compound
Resource: http://www.ncbi.nlm.nih.gov/geo/

Up-regulated or higher (218):
LOC100363106, Lgals3, LOC100361259, Ces1dl1, Ndufs7, Arf1, Lgals7, Hbb-b1, Arf5, Klk8, Ptov1, Cpt2, Rpl6, Actg1, Atp9b, Clpb, Dctn1, Higd2a, Pkm, Ninj1, Krtap1-1, Elob, Tuba1c, Or10g1, Ass1,
Gapdh, Ppp2r5a, Pfn1, Pygm, Prep, Klk6, Vps4a, Atp5f1e, Jup, Napa, Atp5mc1, RT1-Cl, Minpp1, Ptma, Psme2, Krtap1-5, mt-Co2, Lbh, Gpx4, Farsa, H3f3b, Mylk2, mt-Nd2, Tmsb4x, Ppp1ca,
Pvalb, Rpl37, Sem1, Smad7, Rpl28, LOC501503, Taf10, Rab11fip3, Rpl8l1, Ckm, Bok, Tle5, Tuba4a, Crp, Micos13, LOC499182, mt-Atp6, Hbbl1, H19, Myl11, Cd9, Gpc1, Ctsb, Rps10,
Lypd3, Thop1, Acy1, Hspb1, Pgam2, Orai1, Dis3l2, Rpl21, Qdpr, Edf1, Rpl19l4, Rpl29, Actb, Tpm2, Serinc1, Batf3, Rpl39, Ggh, Inf2, Sprr1a, Padi3, Eif2b5, Akr1d1, Fabp4, LOC499355,
Rpl12, Bsg, Rps8, Coro1b, Atp5mc2, Atp5pd, Grina, Creg1, Krt16, Snn, Ddrgk1, Gh1, Krt1, Pi4kb, Eif2b4, Kctd15, Ldha, Cdc34, Scd, Rpl13a, Ivl, Atp2a1, Atp5f1d, Calr, Galr3,
Tecr, Rplp0, Ptgr1, Insig1, Ndufs8, Rpl18, Kyat1, Papss1, Rps29, Capn1, Cfl1, LOC100362110, Acta2, Gzmb, Fabp5, Rps18, Tpt1, Krt10, Cox8b, Rps2, Tchh, Morf4l2, Epb41l4b, Rps15, HBA1,
Eef1a1, Entpd1, C1qbp, Csnk2b, Ckb, Fis1, Foxq1, Uqcc2, Tnni2, Ppp2ca, mt-Nd4, Junb, mt-Nd5, C4b, Myl2, Ndufs5, Msx2, Prdx2, Acp5, Cited1, Ppp1r2, LOC361942, Nmu, Actc1, Rnase1,
Myl1, Krt31, Eef1g, Rpl36, LOC100366233, Tkt, Ocm, Hmga1, Fbp1, Ttll5, Eno1, Fam32a, mt-Cytb, Serpina1, Dbi, Rpl19, Copz1, Gpx2, Cox5b, mt-Co1, Flg, Cabin1, Ehd4, Eftud2, Tnnt3,
Ifitm10, Lad1, Arfgap2, G6pd, Phaf1, Eef1a2, Urgcp, Rpsa, Rps14, Clcnkb, Lenep, Cfd, Acta1, Aldoa, Ctsd, Myo1a, Sncg, Psmd11, RGD1562409

Down-regulated or lower (381):
Rps5, Cgref1, Hnrnpf, Rps4x, Rpl26, Rpl10, Ndufv2, Tnnc2, Tuba1b, Rpl30, Srsf5, Ca3, Sdc4, Pcolce, Nucb1, Rpl11, Cd59b, ZH16, Sparcl1, Calu, Rpl35, Cox6b1, Ivd, Timp2, Crispld2,
Ces1d, Rps17, Igf2r, Mmp2, Hspa8, Hsp90ab1, Cnn3, Slc3a2, Atp5pb, Smc1a, Pmp22, Srpx, Coxfa4, Trappc3, Arpc1b, Eif5, Rps3, Fuca1, Agrn, Rpl36al1, Myl12a, Pabpc4, Phb2, Tspo, Plin2,
Rpl23, Ddost, Rpl32l3, Col1a1, Lmna, Cacna2d1, Ssr4, Serbp1, Myh1, Zfp106, Nxf1, Akr1a1, Cav1, Hsd17b12, Prnp, Rcn3, Nsfl1c, Dynlrb1, Rab10, Cdc42, Bcat2, Rps27a, Cox5a, Ctsh, Ndufb6,
Ywhah, Ndufa5, mt-Nd1, Ndufa3, Mgst1, Tomm20, Acsl5, Metrnl, Cyth2, Pomp, LOC100362049, Hspd1, Rpl23a-ps20, Rpl15, P3h4, Postn, Nnt, Apoe, Rpl27, Apoc1, Cstb, Pitx3, Rps12, Hmgb2l2, Krt34,
Vim, LOC100363434, Anapc4, Ndufc1, Rpl9, F2r, Col1a2, Cavin3, Rpl22, Ubb, Lgals1, Rps6, Pcna, Akr1b1, Egr2, Gnas, Sdcbp, Lxn, Dbp, Rbbp7, Rpl17-ps1, Gns, B2m, Npm1, Vamp3,
Col5a1, Sod1, Rpl10a, Krt14, Gpx7, Psmb2, Ccnd2, Ppp1cc, Rps16, Lum, Cst3, Mxd4, Dock9, Rab6a, Uba52, LOC257642, H2az2, Fau, Slc25a5, Nop58, Lox, Pmepa1, Rps15a, Idh1, Hspe1,
Krt5, Ubr5, Bgn, Tnxb, Myh4, Ppp1cb, Rpl17, Pdia6, Nfib, Cd81, Rpn1, Mdh2, Pgrmc1, P4ha1, Ctsk, Cbfb, Aprt, Use1, Cpz, Ccnl1, Cryab, Copb2, Itpr3, Gpx1, Mycbp2,
Egr1, Cox7b, Mcpt1, Psma2, Gpx3, Tmed10, Anxa2, Hnrnpab, Tmsb10, Tmbim6, Tpm1, Cnpy2, Psmb1, Nedd4, Rps25, Eln, Myl9, Smad4, Rps11, Bckdhb, Dars1, Acat2, Hspb6, Lamp2, Dab2,
Myl6, Hacl1, Foxn3, Ppp2cb, Hsd11b1, Acly, Cltc, Lhx2, Hmgb1-ps33, Klf9, Rpl27a, Myl6b, Gsk3a, Ppia, Ube2i, Rps19, Ctdsp1, Il1r2, Hmgcs2, RT1-CE16, Cr1l, Man1a1, Atp5if1, Rpl24, Helz,
Mmp14, Psma7, Rps24l7, Mrfap1, Ttc3, Lrrc59, Rpl7a, Cox7a2, Mogs, Lpl, Obp3, Canx, Cdk4, Crabp1, Lamc1, Efemp1, Glod4, Rps23, Rpl12l2, Rpl5, Psme1, Hmgcs1, Calm1, Calm2, Sult5a1,
Hnrnpa2b1, Ndufb3, RT1-CE12, Snrpel1, Acadm, Cd36l1, Hdlbp, Itga1, Itgb1, Loxl1, Selenop, Ppif, RT1-Da, Mpc1, Sub1, Rpl8, Ccng1, Anxa1, Ybx1, Dad1, Oat, Grb10, Tdo2, S100a10, Gjb2,
Lyz2, Gda, Cpd, Raf1, Psmb4, Ubc, Rpn2, Sec61b, Tacstd2, Clu, Slc25a51, Polr3a, Flot1, Tma7, Zranb2, Col5a2, Cd63, Xdh, Vcan, Serpinh1, Taf6, Lsamp, Zfp36l1, Ddx3x, Tagln3,
Plekha1, Smc4, Anxa5, Nme2, Paip1, Bnip3l, Grn, Comt, Hnrnpa3, mt-Co3, Ppib, Ndufb9, Snrnp70, Fstl1, Sdha, Mgst2, Cpa3, Churc1, Crtap, Rps26, Stmn1, Fbln5, Ndufs6, Arf4, Tsc22d1,
Sec62, Cyp2b12, Hnrnpa1, Slc25a4, Eif3m, Dcn, Ahnak, Gnai3, Gnai2, LOC687048, Cycs, Ptp4a1, Copz2, Myadm, Rplp2, Ndufb4, Cox8a, Rps3a, Erp29, Cox6a1, Ctbp1, Slc7a5, Kng2, Eif5b, Psap,
Rps21, Tuba1a, Rpl41, Cd74, Ndufb2, Hnrnpu, Fcgrt, Mdh1, Pdpn, Slc25a3, Sostdc1, Naca, Hsp90b1, S100a4, Glul, Srsf11, Ndufa8, Rps27l, Ywhab, Ftl1, Klf6, Ss18, Tom1l2, Ptp4a2, Mt1a,
Psma4, Atp1b3, Txnip, P4hb, Paics, Col3a1

Gene set: vitamin a DB00162 rat GSE284 sample 2839
Study: GSE284
